# Increased/decreased protein abundance (FAS2 (YPL231W)) in BY4741

Organism: Saccharomyces cerevisiae
Source: BioGRID ORCS
Library: Yeast Editing Library (Kruglyak, 2022) (Cytosine Base Editing-Mediated Gene Perturbation, perturbation, BE3)
Format: Pool, phenotype screen
Genes scored: 4484
Analysis: Log2 Fold Change (L2FC)
Hit criterion: Score.2 (q-Value) < 0.05
Study: Schubert OT (2022), PMID 36326816

Authors screened for genes whose perturbation by a cytosine base editor resulted in modified abundance of a GFP tagged reporter protein (FAS2 (YPL231W))|Authors used FACS to isolate cell populations which very high or very low GFP.|Genes with a significant  negative logfold change show high abundance in low GFP populations compared to high GFP populations suggesting perturbation of the gene results in decreased abundance of the tagged gene.|Genes with a signigicant positive logfold change show high abundance in high GFP populations compared to low GFP populations suggesting perturbation of the hit gene results in increased abundance of the  tagged gene.

Hits (77):
- ILV2 (acetolactate synthase catalytic subunit): Log2FC -1.92
- DIM1 (putative dimethyladenosine transferase): Log2FC -1.74
- SEC18 (AAA family ATPase SEC18): Log2FC -1.65
- LCB2 (serine C-palmitoyltransferase LCB2): Log2FC -1.61
- FCP1 (protein serine/threonine phosphatase): Log2FC -1.56
- WRS1 (tryptophan--tRNA ligase WRS1): Log2FC -1.56
- TRM5 (tRNA (guanine) methyltransferase): Log2FC -1.55
- TAD3 (Tad3p): Log2FC -1.55
- LCB1 (serine C-palmitoyltransferase LCB1): Log2FC -1.54
- ILS1 (isoleucine--tRNA ligase ILS1): Log2FC -1.52
- TFC6 (transcription factor TFIIIC subunit TFC6): Log2FC -1.52
- YDR341C (arginine--tRNA ligase): Log2FC -1.47
- NHP2 (snoRNA-binding protein NHP2): Log2FC -1.45
- NFS1 (cysteine desulfurase): Log2FC -1.44
- PRP28 (mRNA splicing protein PRP28): Log2FC -1.43
- MAS2 (mitochondrial-processing protease subunit alpha): Log2FC -1.39
- SAC3 (Sac3p): Log2FC -1.38
- CRS1 (cysteine--tRNA ligase): Log2FC -1.36
- STT4 (1-phosphatidylinositol 4-kinase STT4): Log2FC -1.32
- PAT1 (deadenylation-dependent mRNA-decapping factor PAT1): Log2FC -1.25
- UFD1 (polyubiquitin-binding protein UFD1): Log2FC -1.25
- SUA7 (transcription factor SUA7): Log2FC -1.23
- TOR2 (phosphatidylinositol kinase-related protein kinase TOR2): Log2FC -1.22
- DHR2 (RNA helicase): Log2FC -1.18
- SPT23 (Spt23p): Log2FC -1.17
- SEN15 (Sen15p): Log2FC -1.17
- PUP1 (proteasome core particle subunit beta 2): Log2FC -1.16
- YPR142C: Log2FC -1.16
- HSP60 (chaperone ATPase HSP60): Log2FC -1.14
- POP1 (ribonuclease P/MRP protein subunit POP1): Log2FC -1.14
- MES1 (methionine--tRNA ligase MES1): Log2FC -1.13
- INO2 (Ino2p): Log2FC -1.12
- KRR1 (ribosome biosynthesis protein KRR1): Log2FC -1.09
- PRP43 (DEAH-box ATP-dependent RNA helicase PRP43): Log2FC -1.07
- ATM1 (ATP-binding cassette Fe/S cluster precursor transporter ATM1): Log2FC -1.07
- FZO1 (mitofusin): Log2FC -1.06
- ISM1 (isoleucine--tRNA ligase ISM1): Log2FC -1.05
- SSY1 (Ssy1p): Log2FC -1.03
- RET1 (DNA-directed RNA polymerase III core subunit RET1): Log2FC -1.03
- ALA1 (alanine--tRNA ligase): Log2FC -1.03
- ILV3 (dihydroxy-acid dehydratase ILV3): Log2FC -1
- THP1 (Thp1p): Log2FC -1
- BUD32 (serine/threonine protein kinase BUD32): Log2FC -0.98
- ERV1 (flavin-linked sulfhydryl oxidase): Log2FC -0.93
- TFG2 (transcription factor IIF subunit TFG2): Log2FC -0.91
- PRP5 (DEAD-box RNA helicase PRP5): Log2FC -0.9
- TYS1 (tyrosine--tRNA ligase TYS1): Log2FC -0.9
- ERG20 (bifunctional (2E,6E)-farnesyl diphosphate synthase/dimethylallyltranstransferase): Log2FC -0.9
- ERG12 (mevalonate kinase): Log2FC -0.9
- GLY1 (threonine aldolase GLY1): Log2FC -0.87
- VAS1 (valine--tRNA ligase): Log2FC -0.87
- PTR3 (Ptr3p): Log2FC -0.81
- ACS2 (acetate--CoA ligase ACS2): Log2FC -0.81
- KAP104 (Kap104p): Log2FC -0.8
- NAM2 (leucine--tRNA ligase NAM2): Log2FC -0.8
- PCM1 (phosphoacetylglucosamine mutase PCM1): Log2FC -0.78
- HDA1 (histone deacetylase HDA1): Log2FC -0.77
- DIP2 (snoRNA-binding rRNA-processing protein DIP2): Log2FC -0.75
- RSM7 (mitochondrial 37S ribosomal protein uS7m RSM7): Log2FC -0.74
- PPQ1 (protein-serine/threonine phosphatase): Log2FC -0.72
- DPS1 (aspartate--tRNA ligase DPS1): Log2FC -0.64
- BCK1 (mitogen-activated protein kinase kinase kinase BCK1): Log2FC -0.59
- ACC1 (acetyl-CoA carboxylase ACC1): Log2FC 0.54
- PRE4 (proteasome core particle subunit beta 7): Log2FC 0.79
- UTP18 (Utp18p): Log2FC 0.8
- TOA2 (transcription initiation factor IIA subunit gamma): Log2FC 0.81
- TRA1 (histone acetyltransferase TRA1): Log2FC 0.86
- NAB3 (Nab3p): Log2FC 0.88
- PEP5 (tethering complex subunit PEP5): Log2FC 0.91
- FAS1 (tetrafunctional fatty acid synthase subunit FAS1): Log2FC 0.93
- CDS1 (phosphatidate cytidylyltransferase): Log2FC 1.05
- SIT4 (type 2A-related serine/threonine-protein phosphatase SIT4): Log2FC 1.09
- VAM6 (Vam6p): Log2FC 1.09
- UTR1 (NADH/NAD(+) kinase): Log2FC 1.19
- QNS1 (glutamine-dependent NAD(+) synthetase): Log2FC 1.2
- CAF130 (CCR4-NOT core subunit CAF130): Log2FC 1.29
- TAF1 (histone acetyltransferase): Log2FC 1.29

Cells: BY4741 (Saccharomyces cerevisiae)
Setup: Timecourse, 9 Hours
Phenotype: protein/peptide accumulation
